# BE-73-KD75_1uM

Organism: Homo sapiens
Source: Harmonizome dataset NIBR DRUG-seq U2OS MoA Box Gene Expression Profiles
Set type: drug perturbation
Association: gene-drug perturbation associations by differential expression of gene following drug perturbation
Measurement: gene expression by RNA-seq

Dose=1uM, 6-[(7-Nitro-2,1,3-Benzoxadiazol-4-Yl)sulfanyl]hexan-1-Ol, Glutathione-S-Transferase P1 (GSTP1) Inhibitors targeting GSTM2, GSTP1 (Novartis, 9817686)

Decreased expression (2):
- CALM2 (calmodulin 2)
- JPT1 (Jupiter microtubule associated homolog 1)

Link: https://pubchem.ncbi.nlm.nih.gov/compound/9817686
